Organism: Homo sapiens
Source: Harmonizome dataset CMAP Signatures of Differentially Expressed Genes for Small Molecules
Set type: small molecule perturbation
Association: gene-small molecule associations by differential expression of gene following small molecule perturbation
Measurement: gene expression by microarray

Increased expression (99):
- ACVR1B (activin A receptor type 1B)
- ADCK2 (aarF domain containing kinase 2)
- AHNAK (AHNAK nucleoprotein)
- ALDH1L1 (aldehyde dehydrogenase 1 family member L1)
- ALOXE3 (arachidonate epidermal lipoxygenase 3)
- ANGPTL2 (angiopoietin like 2)
- APAF1 (apoptotic peptidase activating factor 1)
- ATF7IP (activating transcription factor 7 interacting protein)
- BAZ2A (bromodomain adjacent to zinc finger domain 2A)
- BTF3 (basic transcription factor 3)
- C19orf73 (chromosome 19 open reading frame 73)
- C1QTNF3 (C1q and TNF related 3)
- C3orf18 (chromosome 3 open reading frame 18)
- CCAR2 (cell cycle and apoptosis regulator 2)
- CCSER2 (coiled-coil serine rich protein 2)
- CD200 (CD200 molecule)
- CGA (glycoprotein hormones, alpha polypeptide)
- CHRNA9 (cholinergic receptor nicotinic alpha 9 subunit)
- CLEC3B (C-type lectin domain family 3 member B)
- CR2 (complement C3d receptor 2)
- CRP (C-reactive protein)
- CYP2A7 (cytochrome P450 family 2 subfamily A member 7)
- DNAJB2 (DnaJ heat shock protein family (Hsp40) member B2)
- DVL3 (dishevelled segment polarity protein 3)
- DZIP3 (DAZ interacting zinc finger protein 3)
- EML3 (EMAP like 3)
- ERP44 (endoplasmic reticulum protein 44)
- FCAR (Fc alpha receptor)
- FCGR1A (Fc gamma receptor Ia)
- GABARAPL1 (GABA type A receptor associated protein like 1)
- GAL3ST4 (galactose-3-O-sulfotransferase 4)
- GAS6 (growth arrest specific 6)
- GEM (GTP binding protein overexpressed in skeletal muscle)
- GHRHR (growth hormone releasing hormone receptor)
- GMPR (guanosine monophosphate reductase)
- GUCY1A2 (guanylate cyclase 1 soluble subunit alpha 2)
- H1-5 (H1.5 linker histone, cluster member)
- H3C8 (H3 clustered histone 8)
- HDAC6 (histone deacetylase 6)
- HEG1 (heart development protein with EGF like domains 1)
- HIC2 (HIC ZBTB transcriptional repressor 2)
- HIPK3 (homeodomain interacting protein kinase 3)
- HROB (homologous recombination factor with OB-fold)
- ICAM1 (intercellular adhesion molecule 1)
- IGFBP5 (insulin like growth factor binding protein 5)
- IL6ST (interleukin 6 cytokine family signal transducer)
- JPT2 (Jupiter microtubule associated homolog 2)
- KIAA0485
- KRIT1 (KRIT1 ankyrin repeat containing)
- LSS (lanosterol synthase)
- MBL1P (mannose binding lectin 1, pseudogene)
- MDM2 (MDM2 proto-oncogene)
- MTAP (methylthioadenosine phosphorylase)
- MYL12A (myosin light chain 12A)
- NHERF1 (NHERF family PDZ scaffold protein 1)
- PEG10 (paternally expressed 10)
- PFKFB4 (6-phosphofructo-2-kinase/fructose-2,6-biphosphatase 4)
- PI4K2A (phosphatidylinositol 4-kinase type 2 alpha)
- PLSCR1 (phospholipid scramblase 1)
- POFUT1 (protein O-fucosyltransferase 1)
- PPFIBP2 (PPFIB scaffold protein 2)
- PPP4R4 (protein phosphatase 4 regulatory subunit 4)
- PPP5C (protein phosphatase 5 catalytic subunit)
- PRAMEF11 (PRAME family member 11)
- PREX2 (phosphatidylinositol-3,4,5-trisphosphate dependent Rac exchange factor 2)
- PRKCA (protein kinase C alpha)
- PTGIS (prostaglandin I2 synthase)
- PVR (PVR cell adhesion molecule)
- RBP4 (retinol binding protein 4)
- RGS1 (regulator of G protein signaling 1)
- RNASE3 (ribonuclease A family member 3)
- RND1 (Rho family GTPase 1)
- RPL23AP32 (ribosomal protein L23a pseudogene 32)
- RPL23AP7 (ribosomal protein L23a pseudogene 7)
- SAFB2 (scaffold attachment factor B2)
- SCAND2P (SCAN domain containing 2 pseudogene)
- SEMA6D (semaphorin 6D)
- SIGLEC7 (sialic acid binding Ig like lectin 7)
- SIX2 (SIX homeobox 2)
- SLC11A2 (solute carrier family 11 member 2)
- SLC12A7 (solute carrier family 12 member 7)
- SLC19A3 (solute carrier family 19 member 3)
- SLC23A2 (solute carrier family 23 member 2)
- SPHK1 (sphingosine kinase 1)
- STS (steroid sulfatase)
- SYNJ1 (synaptojanin 1)
- TAPBP (TAP binding protein)
- TLR4 (toll like receptor 4)
- TMEM259 (transmembrane protein 259)
- TP53I11 (tumor protein p53 inducible protein 11)
- TSC2 (TSC complex subunit 2)
- UBE2B (ubiquitin conjugating enzyme E2 B)
- UNC13A (unc-13 homolog A)
- VN1R1 (vomeronasal 1 receptor 1)
- WIPI1 (WD repeat domain, phosphoinositide interacting 1)
- ZKSCAN8 (zinc finger with KRAB and SCAN domains 8)
- ZNF205 (zinc finger protein 205)
- ZNF446 (zinc finger protein 446)
- ZNF500 (zinc finger protein 500)

Decreased expression (99):
- ACTR3B (actin related protein 3B)
- ADGRE2 (adhesion G protein-coupled receptor E2)
- ADRB2 (adrenoceptor beta 2)
- AEN (apoptosis enhancing nuclease)
- AGBL5 (AGBL carboxypeptidase 5)
- AMT (aminomethyltransferase)
- ANXA3 (annexin A3)
- ATP8B2 (ATPase phospholipid transporting 8B2)
- AXIN1 (axin 1)
- BTBD7 (BTB domain containing 7)
- CAMKMT (calmodulin-lysine N-methyltransferase)
- CDH10 (cadherin 10)
- CDHR2 (cadherin related family member 2)
- CHML (CHM like Rab escort protein)
- CHRNA10 (cholinergic receptor nicotinic alpha 10 subunit)
- CLCF1 (cardiotrophin like cytokine factor 1)
- CLEC2D (C-type lectin domain family 2 member D)
- COL19A1 (collagen type XIX alpha 1 chain)
- COX6A2 (cytochrome c oxidase subunit 6A2)
- DNMT3B (DNA methyltransferase 3 beta)
- DYM (dymeclin)
- EXD3 (exonuclease 3'-5' domain containing 3)
- FAM120C (family with sequence similarity 120 member C)
- FAM13C (family with sequence similarity 13 member C)
- FBXL7 (F-box and leucine rich repeat protein 7)
- FGF23 (fibroblast growth factor 23)
- FLJ21369
- FOXRED2 (FAD dependent oxidoreductase domain containing 2)
- FRMPD1 (FERM and PDZ domain containing 1)
- FZD2 (frizzled class receptor 2)
- GABRA2 (gamma-aminobutyric acid type A receptor subunit alpha2)
- GIPC1 (GIPC PDZ domain containing family member 1)
- GJA1 (gap junction protein alpha 1)
- GNG3 (G protein subunit gamma 3)
- H2AC13 (H2A clustered histone 13)
- H2AC14 (H2A clustered histone 14)
- H3C2 (H3 clustered histone 2)
- HAMP (hepcidin antimicrobial peptide)
- HCG4 (HLA complex group 4)
- HDHD3 (haloacid dehalogenase like hydrolase domain containing 3)
- HSPB6 (heat shock protein family B (small) member 6)
- IFT140 (intraflagellar transport 140)
- INO80D (INO80 complex subunit D)
- ITGA2 (integrin subunit alpha 2)
- JMJD4 (jumonji domain containing 4)
- KDM8 (lysine demethylase 8 (putative))
- KPTN (kaptin, actin binding protein)
- KRT81 (keratin 81)
- LIMD2 (LIM domain containing 2)
- LIME1 (Lck interacting transmembrane adaptor 1)
- LOC100287590
- LPAR4 (lysophosphatidic acid receptor 4)
- LTC4S (leukotriene C4 synthase)
- MACF1 (microtubule actin crosslinking factor 1)
- MAGEF1 (MAGE family member F1)
- ME3 (malic enzyme 3)
- METTL2B (methyltransferase 2B, tRNA N3-cytidine)
- MOCS3 (molybdenum cofactor synthesis 3)
- MON1B (MON1 vesicular trafficking associated B)
- MRAS (muscle RAS oncogene homolog)
- MTMR12 (myotubularin related protein 12)
- MTSS2 (MTSS I-BAR domain containing 2)
- MYO1E (myosin IE)
- MYO5C (myosin VC)
- NCS1 (neuronal calcium sensor 1)
- NXF2 (nuclear RNA export factor 2)
- PKD1L1-AS1 (PKD1L1 antisense RNA 1)
- PLA2G15 (phospholipase A2 group XV)
- PRAF2 (PRA1 domain family member 2)
- RAB13 (RAB13, member RAS oncogene family)
- RAPSN (receptor associated protein of the synapse)
- REXO4 (RNA exonuclease 4)
- RIN2 (Ras and Rab interactor 2)
- RNF39 (ring finger protein 39)
- SCUBE3 (signal peptide, CUB domain and EGF like domain containing 3)
- SH3GLB2 (SH3 domain containing GRB2 like, endophilin B2)
- SLC16A6 (solute carrier family 16 member 6)
- SLC38A6 (solute carrier family 38 member 6)
- SPATA2L (spermatogenesis associated 2 like)
- SPOUT1 (SPOUT domain containing methyltransferase 1)
- ST8SIA5 (ST8 alpha-N-acetyl-neuraminide alpha-2,8-sialyltransferase 5)
- STBD1 (starch binding domain 1)
- STEAP4 (STEAP4 metalloreductase)
- SULT1B1 (sulfotransferase family 1B member 1)
- TCTA (T cell leukemia translocation altered)
- TESPA1 (thymocyte expressed, positive selection associated 1)
- TFAP4 (transcription factor AP-4)
- TMEM212 (transmembrane protein 212)
- TNS2 (tensin 2)
- TRMT9B (tRNA methyltransferase 9B (putative))
- TTLL1 (TTL family tubulin polyglutamylase complex subunit L1)
- USB1 (U6 snRNA biogenesis phosphodiesterase 1)
- USP5 (ubiquitin specific peptidase 5)
- YY2 (YY2 transcription factor)
- ZCWPW1 (zinc finger CW-type and PWWP domain containing 1)
- ZNF10 (zinc finger protein 10)
- ZNF480 (zinc finger protein 480)
- ZNF747 (zinc finger protein 747)
- ZSCAN31 (zinc finger and SCAN domain containing 31)

Set: tetrandrine-2520
